Silenced gene: WDR81
Species: Homo sapiens
Database: CM4AI KOLF21J CRISPRi Gene Perturbation Atlas, Harmonizome

Up-regulated genes (217):
PSCA, C1QL3, APOBEC3A, XCR1, NCLN, HTR7, CEBPA, RNMT, KCNJ11, PIWIL1, OR14A16, RBP5, OCM, GGN, SCFD2, SSTR1, LOC107986837, RHEBL1, RASSF5, GPR50, TMEM52B, LCT, SLC7A4, ATP6V0D2, RASGRF1,
RBM46, NLRP10, COX6C, NOL3, GCM1, PUS7, NR5A1, CELF3, SERPINB8, LGALS14, DESI2, GLYAT, SCAF8, KCNJ8, TM4SF4, KCTD2, TIGIT, GJA9, TMOD4, PTGER1, ZPLD1, C16orf89, LCN2, CFAP157, CHRM5,
SREBF1, MEOX2, IRX4, PADI3, GPR6, SCN10A, ANO6, C11orf16, ABCG2, CHGA, KCNE2, TPRX1, RORA, DOCK5, LST1, ZNF257, AGMO, LEP, SLA2, PLIN4, PGLYRP2, ARHGEF38, ACTR3C, SARAF, SARDH,
GRN, LAMTOR2, IQCF1, SYN1, MOS, MMD2, INCA1, ASCC3, NPM2, IL17REL, SIGLEC7, RGPD4, POU3F3, AGO1, NGFR, CCK, PYGL, HAPLN2, ZNF480, SLC22A14, GFRAL, FABP6, HTR6, SHROOM1, LRRC32,
MRPS21, SLC25A16, EMD, SLC22A5, PPM1M, HPGD, OVGP1, LENEP, FAM24B, STIL, RGSL1, GHR, DCST1, CENPN, C11orf87, CIMIP7, ASMTL, SQOR, NRBP1, SOD3, ZBTB26, HBZ, ENPP6, CPA3, CHRND,
GLS2, ZACN, PCDHGA12, PSMD2, RPSA, RP1, ITGAM, SIM2, PLA2G12B, COL6A5, GANC, ZNF804B, APBB3, CEP85, CXorf65, IZUMO1, CITED1, BAG5, SLC47A2, C2orf66, PLEK2, MUC5B, ARHGEF4, ROM1, CD69,
YIPF7, DACT3, VEPH1, NRROS, NT5C1B, CSAG2, SLC10A5, LTB4R2, BAHCC1, ZC2HC1B, MEIKIN, CABCOCO1, PSMD7, NOP9, PDPK1, PITPNM2, NENF, POLR2J3, YME1L1, OPN5, OXCT2, FCGR2A, FAM20B, EOMES, ETNPPL,
CCDC121, MPL, ACOT12, AKR1B15, MINDY4, GSDMA, GJA3, SCOC, LPO, LILRB3, STRC, LY6E, CCP110, GRIA3, USP16, CLEC20A, TMPRSS15, ACVRL1, C2CD2, ZNF177, EPS15, ZNF692, DNAH8, OR14K1, PLCH2,
HNF4A, NIM1K, PXT1, P2RX2, SUPT20H, SFRP1, FAM209A, STRIT1, LOC124904542, NT5DC4, SHARPIN, OBI1, OPRK1, DEFB109B, ALPG, ZNF296, PLA2G2C
